# FUS (DataSet_02_124)

Organism: Homo sapiens
Source: KnockTF
Method: differential expression after knockdown or knockout of a transcription factor or cofactor; direction is not given

Most changed genes, in the source's order (500):
CHI3L1, NAV3, RNASE1, FIBCD1, LSAMP, DIO2, CHRNB4, ATP8A2, PRR5L, SCHIP1, CACNA1F, LAMA2, LRRC36, NPTX1, SLC17A8, ADAM28, CDH6, EPB41L3, LIN28A, MAG, PEDS1-UBE2V1, LRRK2, ECT2L, TRPM8, PRSS22,
CPA5, HAL, CSRNP3, ENOX1, ARG1, SELE, HPSE, CDH10, PHACTR1, PODNL1, MYLK3, RBMS3, ADAM8, BMPER, AMHR2, CNDP1, COL3A1, MOXD1, IL2RB, AP3B2, CLSTN2, CPA4, CD244, CPA6, IL40,
AKR1C4, FAIM2, SLC1A1, PRUNE2, HIVEP3, PTPRB, ALOXE3, XKRX, CCBE1, PCDHAC2, MADCAM1, SLC4A8, MUC5B, RAB3C, NKG7, HEATR4, LST1, KLRK1, DNAH10, TCN1, HYDIN, RAB27B, CCN3, DNASE1L2, ATP8B5P,
C1orf21, MDFIC, ADCY10, GGN, ROBO2, HLA-DOA, RTL5, H1-4, CCDC74A, NELL2, PGLYRP2, EGR3, DLX5, CRISPLD1, CHAD, SYCP3, SCUBE2, FOSB, IGFBP1, QPCT, EPB41L4A, PSG1, ALLC, ETV7, RGS11,
PDE6C, INSC, ARHGEF4, NAALADL2, PKIA, NAV1, KIF17, SEZ6, INPP4B, SLC16A2, MYO1H, PPM1E, ZDHHC22, NRAP, TMEM232, ENHO, APC2, ANGPTL3, IFI44L, C1orf54, FGF1, CHST5, CABP1, ARHGAP8, LOC100133920,
CCL20, CYP3A43, DPEP2, CALB2, NRXN2, STMN4, EPHA3, ATP2C2, OSBPL6, TNFSF13B, COL12A1, CFP, MYBPH, ZAN, ABCA9, KCNJ9, USH1G, FAM89A, KANK3, EYS, MGAM, SLC26A7, MMP3, NRIP3, MMP17,
C7, SLC8A2, ZFHX4, IL15RA, ALPL, COL4A2, COLEC12, SLIT2, GGT5, NEB, TJP3, P2RX1, NKX3-2, LAMA4, TSHZ3, COL5A1, GABBR2, CALHM2, EGF, WNT9B, LRATD1, DACT1, BDKRB2, ERBB4, LRRN4,
CD52, MMRN2, ARC, SRPK3, SEMA3C, CAPN11, GABRR2, MYO18B, SORCS3, SLC22A16, EGR2, NSG2, ERC2, FLJ16779, DUSP13B, TM4SF19, HSD17B2, SLC6A13, CCIN, MYOF, ST8SIA5, GC, FBLN2, DSEL, ATP2B2,
BEST1, F12, TNFRSF1B, LAMB4, MYH7, CELF4, ESRP1, DNAH6, KIF1A, KIAA0319, DAAM2, GRIK4, CCDC144BP, NTNG1, C8orf48, GPR156, ALS2CL, SATB1, C1QTNF12, SPARC, NEK5, CAPNS2, APOD, PCSK5, CLDN14,
REN, LGI3, RAB40A, JAG2, MMP23A, SYTL2, HAO1, AANAT, LOC284632, ASB4, EGR1, TLR4, SOCS2, DCST2, ASPHD2, LRTM2, SH3RF3, DNAH12, CIMIP6, LOC401242, DKFZp434J0226, GIP, MT1G, CTXN1, RMST,
SOX8, IL10RA, COL21A1, PTPRE, LYSMD2, OAZ3, CDC42EP3, LOC284344, NPPB, RIPPLY1, IGFL4, TIMP1, MUC12, HIF3A, APOBEC3H, C15orf62, GCNT3, ACAP1, C6orf52, ITGA10, APOC3, SSBP2, PRSS23, TNFRSF9, DCT,
KCNK2, ESR1, SFRP1, TLX2, RUNX2, SEC14L4, LMX1B, RASGEF1B, RHBDL3, GADL1, CACNA1B, BANK1, BCL6B, OLFML2B, PRICKLE2, CAGE1, GARIN2, HSPB7, KBTBD11, B3GNT5, CYP27C1, PARVB, DCHS2, ITGBL1, SFMBT2,
USP51, PKD1L3, PLP1, SLC26A9, CCL5, VNN2, HCST, SAA4, NR1I3, FGFR2, GOLGA6A, HOXD1, DIPK1B, LAT2, ANKRD24, SELL, H2AC18, MECOM, LILRA2, REEP1, S1PR4, ALOX12B, PNPLA1, UGT1A1, KLF15,
LINC02880, SPOCD1, TENT5A, MAK, GPR55, MN1, SYNPO2, CNTF, MEP1A, FBXL9P, MFAP3L, NRP2, PLA2G2A, FXYD1, SLC17A4, BTN1A1, CLEC4M, SLC22A15, SLC22A25, CPN1, SLC22A7, MBOAT4, NOX1, LAMA1, IL4I1,
RAB9B, CHAC1, ILDR1, SYTL5, PKD1L1, ACP7, FAM99B, HSD17B6, ADAM19, GRIN3B, KRT12, CCL16, TNS4, ODAD1, SIGLEC14, HRG, LAYN, PSG4, MAP3K12, KLK6, ESRRB, PDZRN3, TIMP4, ASB16, LDHC,
MEIOC, LHFPL5, CHI3L2, LOC401127, CDH1, TSPAN1, ELN, KCNN2, LNX1, C6, GABRR3, OSR1, PCDHGB7, SECTM1, BHLHE40, ATP6V1G2, SLC26A5, KNDC1, SPINT2, ASB2, PEX7, SCARNA16, KRT17, RASGEF1C, MST1R,
PPM1J, PRF1, SRPX2, NRCAM, FXYD3, TTC9, NPNT, ADAM32, DNAH3, TUBA4B, MIXL1, CYP26B1, PPEF1, GNAO1, RPH3A, SCG3, DLGAP3, NFATC1, EDAR, MMRN1, DUOXA2, ABCA12, SCUBE3, GUCY1A2, RSPH10B,
SIGLEC11, TNFRSF11B, MYO7B, LONRF2, SCG2, RCAN2, SNCG, GIPC3, SOX2, GRID1, ZNF320, FAM169BP, FSIP2, FAM78B, CYRIA, COL15A1, ADAT3, CEACAM20, IL20RB, TPPP3, PPP1R1C, PCNX2, SEPTIN5, CYP4F3, IFI27,
SNED1, TBX4, CUBN, SLC26A8, CXCR4, CCDC198, ABCG1, SLC5A11, RTN1, HDX, B3GNT9, ARSI, FOS, LTBP1, RIPOR2, RAG1, ADORA3, FMOD, LAIR2, PLB1, JUNB, PCDHGB6, HEY1, KLRC3, CD207,
CASS4, LEFTY1, TMED7-TICAM2, TMOD2, HLA-DQB1, PCLO, OPRK1, RAB38, HSD17B3, HTR1D, C17orf107, PLXNA4, SULT2A1, TPPP2, ANKRD6, ANKRD44, ADAMTS16, GLI1, EFHD1, CTSZ, TRIM34, CAV1, ABCA4, SLC4A4, EXPH5
